# Insoluble Proteins In The Brains Of Q175 Mice PMID31138642

Organism: Mus musculus
Source: Enrichr library HDSigDB Mouse 2021
Set type: gene signatures collected for Huntington's disease research
Resource: https://www.hdinhd.org/

Genes (52):
Acin1, Adgra1, Ahctf1, Apc, Bag3, Ccsap, Cnnm1, Cnnm2, Col18a1, Cracd, Dbt, Ddx21, Dek, Des, Dmwd, Ehd1, Eif1b, Eif4g1, Elfn1, Fam168a, Fsd1, Gan, Gar1, Gramd1b, Grid2,
Hnrnpul1, Lactb, Lamb1, Lsm8, Mocs3, Nexn, Pald1, Parp1, Prepl, Prpf4b, Rad21, Rbm22, Scrib, Smarca5, Smc1a, Smc3, Stag2, Sun1, Synm, Tns2, Tns3, Trip12, Usp11, Usp12, Usp39,
Usp46, Vwa1

Study: PMID:31138642
